Organism: Homo sapiens
Source: Enrichr library LINCS L1000 Chem Pert
Set type: genes differentially expressed after treatment with a drug or compound
Resource: https://clue.io/

Up-regulated or higher (63):
- ADGRB3 (adhesion G protein-coupled receptor B3)
- AIMP2 (aminoacyl tRNA synthetase complex interacting multifunctional protein 2)
- AP3S2 (adaptor related protein complex 3 subunit sigma 2)
- APOC4 (apolipoprotein C4)
- APOD (apolipoprotein D)
- ARPP19 (cAMP regulated phosphoprotein 19)
- ART3 (ADP-ribosyltransferase 3 (inactive))
- ASGR2 (asialoglycoprotein receptor 2)
- ASH1L (ASH1 like histone lysine methyltransferase)
- ATAT1 (alpha tubulin acetyltransferase 1)
- ATG12 (autophagy related 12)
- ATP6V0C (ATPase H+ transporting V0 subunit c)
- ATP9B (ATPase phospholipid transporting 9B)
- ATXN7L1 (ataxin 7 like 1)
- BABAM2 (BRISC and BRCA1 A complex member 2)
- BCAT1 (branched chain amino acid transaminase 1)
- BCL7A (BAF chromatin remodeling complex subunit BCL7A)
- BLK (BLK proto-oncogene, Src family tyrosine kinase)
- BLNK (B cell linker)
- BLOC1S1 (biogenesis of lysosomal organelles complex 1 subunit 1)
- BNC2 (basonuclin zinc finger protein 2)
- BRCA2 (BRCA2 DNA repair associated)
- BTC (betacellulin)
- C2 (complement C2)
- C9 (complement C9)
- CA5BP1 (carbonic anhydrase 5B pseudogene 1)
- CASP10 (caspase 10)
- CASP6 (caspase 6)
- CD55 (CD55 molecule (Cromer blood group))
- CDKN2A (cyclin dependent kinase inhibitor 2A)
- CEP97 (centrosomal protein 97)
- CRB1 (crumbs cell polarity complex component 1)
- CXCR1 (C-X-C motif chemokine receptor 1)
- CYP1A1 (cytochrome P450 family 1 subfamily A member 1)
- DLK2 (delta like non-canonical Notch ligand 2)
- DNAJC9 (DnaJ heat shock protein family (Hsp40) member C9)
- EEF1G (eukaryotic translation elongation factor 1 gamma)
- EPRS1 (glutamyl-prolyl-tRNA synthetase 1)
- EVA1B (eva-1 homolog B)
- FANCI (FA complementation group I)
- FBXW4P1 (F-box and WD repeat domain containing 4 pseudogene 1)
- FEV (FEV transcription factor, ETS family member)
- GABRA4 (gamma-aminobutyric acid type A receptor subunit alpha4)
- GATA3 (GATA binding protein 3)
- GPATCH8 (G-patch domain containing 8)
- GPR135 (G protein-coupled receptor 135)
- GREM2 (gremlin 2, DAN family BMP antagonist)
- GYS1 (glycogen synthase 1)
- H4C4 (H4 clustered histone 4)
- HESX1 (HESX homeobox 1)
- HNRNPL (heterogeneous nuclear ribonucleoprotein L)
- IKBKB (inhibitor of nuclear factor kappa B kinase subunit beta)
- INPP4B (inositol polyphosphate-4-phosphatase type II B)
- KDSR (3-ketodihydrosphingosine reductase)
- KYAT3 (kynurenine aminotransferase 3)
- NT5DC2 (5'-nucleotidase domain containing 2)
- PLA2G15 (phospholipase A2 group XV)
- PRR7 (proline rich 7, synaptic)
- RAB27A (RAB27A, member RAS oncogene family)
- REX1BD (required for excision 1-B domain containing)
- RPP38 (ribonuclease P/MRP subunit p38)
- SCP2 (sterol carrier protein 2)
- TP53 (tumor protein p53)

Down-regulated or lower (83):
- ACLY (ATP citrate lyase)
- ADIPOR2 (adiponectin receptor 2)
- ARHGEF18 (Rho/Rac guanine nucleotide exchange factor 18)
- ATP8B2 (ATPase phospholipid transporting 8B2)
- BICD2 (BICD cargo adaptor 2)
- BNIP3 (BCL2 interacting protein 3)
- CAD (carbamoyl-phosphate synthetase 2, aspartate transcarbamylase, and dihydroorotase)
- COQ7 (coenzyme Q7, hydroxylase)
- CUL9 (cullin 9)
- DAPK2 (death associated protein kinase 2)
- DLEC1 (DLEC1 cilia and flagella associated protein)
- DNMT1 (DNA methyltransferase 1)
- DTNA (dystrobrevin alpha)
- ENDOU (endonuclease, poly(U) specific)
- EYA2 (EYA transcriptional coactivator and phosphatase 2)
- EZH2 (enhancer of zeste 2 polycomb repressive complex 2 subunit)
- FGF14 (fibroblast growth factor 14)
- FKBP14 (FKBP prolyl isomerase 14)
- FRMPD4 (FERM and PDZ domain containing 4)
- H2BC8 (H2B clustered histone 8)
- HAVCR1 (hepatitis A virus cellular receptor 1)
- HSPG2 (heparan sulfate proteoglycan 2)
- ID3 (inhibitor of DNA binding 3)
- ID4 (inhibitor of DNA binding 4)
- IFT81 (intraflagellar transport 81)
- IGHMBP2 (immunoglobulin mu DNA binding protein 2)
- IL12A (interleukin 12A)
- IL22RA1 (interleukin 22 receptor subunit alpha 1)
- IMPDH1 (inosine monophosphate dehydrogenase 1)
- INPP5D (inositol polyphosphate-5-phosphatase D)
- ITGB5 (integrin subunit beta 5)
- ITIH4 (inter-alpha-trypsin inhibitor heavy chain 4)
- KCNMA1 (potassium calcium-activated channel subfamily M alpha 1)
- KDM4A (lysine demethylase 4A)
- LAMP2 (lysosome associated membrane protein 2)
- LIN7A (lin-7 cell polarity scaffold A)
- LPCAT4 (lysophosphatidylcholine acyltransferase 4)
- MAB21L1 (mab-21 like 1)
- MYO10 (myosin X)
- NCKAP1 (NCK associated protein 1)
- NPEPL1 (aminopeptidase like 1)
- NPM1 (nucleophosmin 1)
- NPM3 (nucleophosmin/nucleoplasmin 3)
- NPTN (neuroplastin)
- NR4A3 (nuclear receptor subfamily 4 group A member 3)
- NRP1 (neuropilin 1)
- NTRK2 (neurotrophic receptor tyrosine kinase 2)
- OAT (ornithine aminotransferase)
- PCMT1 (protein-L-isoaspartate (D-aspartate) O-methyltransferase)
- PCNA (proliferating cell nuclear antigen)
- PKLR (pyruvate kinase L/R)
- PLPP1 (phospholipid phosphatase 1)
- PLSCR2 (phospholipid scramblase 2)
- PPFIBP2 (PPFIB scaffold protein 2)
- PPIA (peptidylprolyl isomerase A)
- PPP1R14B (protein phosphatase 1 regulatory inhibitor subunit 14B)
- PPP4C (protein phosphatase 4 catalytic subunit)
- PRDM5 (PR/SET domain 5)
- PRKCI (protein kinase C iota)
- PRX (periaxin)
- RAB3GAP2 (RAB3 GTPase activating non-catalytic protein subunit 2)
- RALBP1 (ralA binding protein 1)
- REEP4 (receptor accessory protein 4)
- RFC2 (replication factor C subunit 2)
- RPA1 (replication protein A1)
- RREB1 (ras responsive element binding protein 1)
- SFRP1 (secreted frizzled related protein 1)
- SIRT3 (sirtuin 3)
- SLC29A1 (solute carrier family 29 member 1 (Augustine blood group))
- SYT11 (synaptotagmin 11)
- SYTL2 (synaptotagmin like 2)
- TAF4 (TATA-box binding protein associated factor 4)
- TAX1BP1 (Tax1 binding protein 1)
- TBC1D1 (TBC1 domain family member 1)
- TBX10 (T-box transcription factor 10)
- TCF12 (transcription factor 12)
- TCFL5 (transcription factor like 5)
- TEAD3 (TEA domain transcription factor 3)
- TEX264 (testis expressed 264, ER-phagy receptor)
- TGFBR2 (transforming growth factor beta receptor 2)
- TRPM3 (transient receptor potential cation channel subfamily M member 3)
- VEGFA (vascular endothelial growth factor A)
- XK (X-linked Kx blood group antigen, Kell and VPS13A binding protein)

Gene set: CPC013 VCAP 24H-linezolid-10.0
